Organism: Homo sapiens
Source: Harmonizome dataset Tahoe Therapeutics Tahoe 100M Perturbation Atlas
Set type: drug perturbation
Association: gene-drug perturbation associations by differential expression of gene following drug perturbation
Measurement: gene expression by RNA-seq

Increased expression (100):
ENO1 MYH9 HSP90B1 HSP90AB1 CANX CALR HSPA5 LDHA PLOD2 EXT1 CD44 PABPC1 STAT1 HSP90AA1 ASPH APP SP100 EEF2 LOC112694756 ALCAM NPM1 SOD2 B2M PARP14 ZBTB38
TIPARP VIM NFE2L2 MSN ITGA2 VEGFA FTH1 EIF1 HSPA8 EEF1A1 PPP1R15A KIAA1217 NKAIN3 TMSB4X DSTN LOC102724023 WWTR1 MACF1 PTMA ZSWIM6 EIF2AK2 MBNL1 DST ATP2B4 RPL7
ARRDC3 NFE2L1 PDIA6 HSPD1 LAMC1 FAT1 CALU VCL HYOU1 EIF4A2 PLSCR1 NR3C1 GOLGB1 ATXN1 IGFBP3 MYL6 PDLIM5 STC2 KTN1 CLTC HIVEP2 FAM107B DNAJC5 CXCL8 HDAC9
DSPP SLC4A7 DCBLD2 HLA-E HNRNPA1 AKAP9 MICAL2 IFI44L SVIL RPS6 YWHAE LRRFIP1 ST3GAL1 PDIA3 RPS12 EIF4G1 TMF1 HNRNPH1 PDIA4 SAMD9 CSF1 HERC4 LPP LNPEP COL3A1

Decreased expression (100):
- COL1A1 (collagen type I alpha 1 chain)
- NDRG1 (N-myc downstream regulated 1)
- COL1A2 (collagen type I alpha 2 chain)
- TIMP3 (TIMP metallopeptidase inhibitor 3)
- ATP13A3 (ATPase 13A3)
- PDE10A (phosphodiesterase 10A)
- TRIO (trio Rho guanine nucleotide exchange factor)
- ADAMTS6 (ADAM metallopeptidase with thrombospondin type 1 motif 6)
- UBR5 (ubiquitin protein ligase E3 component n-recognin 5)
- COL5A1 (collagen type V alpha 1 chain)
- TGFBI (transforming growth factor beta induced)
- COL6A3 (collagen type VI alpha 3 chain)
- TMEM165 (transmembrane protein 165)
- CDH13 (cadherin 13)
- COL7A1 (collagen type VII alpha 1 chain)
- COL6A1 (collagen type VI alpha 1 chain)
- SPARC (secreted protein acidic and cysteine rich)
- FTL (ferritin light chain)
- CADM1 (cell adhesion molecule 1)
- TMSB10 (thymosin beta 10)
- RTN4 (reticulon 4)
- ZNF292 (zinc finger protein 292)
- SLC5A3 (solute carrier family 5 member 3)
- LOX (lysyl oxidase)
- MRPS6 (mitochondrial ribosomal protein S6)
- RICTOR (RPTOR independent companion of MTOR complex 2)
- DPYD (dihydropyrimidine dehydrogenase)
- ACTG1 (actin gamma 1)
- ITGA5 (integrin subunit alpha 5)
- MT2A (metallothionein 2A)
- TSC22D2 (TSC22 domain family member 2)
- TFG (trafficking from ER to golgi regulator)
- TFPI (tissue factor pathway inhibitor)
- ABI3BP (ABI family member 3 binding protein)
- ELL2 (elongation factor for RNA polymerase II 2)
- TMEM158 (transmembrane protein 158)
- RAB1A (RAB1A, member RAS oncogene family)
- TPM2 (tropomyosin 2)
- MARCKS (myristoylated alanine rich protein kinase C substrate)
- EGR1 (early growth response 1)
- SPOCK1 (SPARC (osteonectin), cwcv and kazal like domains proteoglycan 1)
- KMT2E (lysine methyltransferase 2E (inactive))
- GAPDH (glyceraldehyde-3-phosphate dehydrogenase)
- TRPS1 (transcriptional repressor GATA binding 1)
- TMEM263 (transmembrane protein 263)
- SPAG9 (sperm associated antigen 9)
- USP3 (ubiquitin specific peptidase 3)
- TRAM1 (translocation associated membrane protein 1)
- CALD1 (caldesmon 1)
- PFKFB4 (6-phosphofructo-2-kinase/fructose-2,6-biphosphatase 4)
- ERO1A (endoplasmic reticulum oxidoreductase 1 alpha)
- PRR16 (proline rich 16)
- HYCC1 (hyccin PI4KA lipid kinase complex subunit 1)
- QKI (QKI, KH domain containing RNA binding)
- ADM (adrenomedullin)
- KDM3A (lysine demethylase 3A)
- RPL35A (ribosomal protein L35a)
- HSPG2 (heparan sulfate proteoglycan 2)
- ITPR1 (inositol 1,4,5-trisphosphate receptor type 1)
- F3 (coagulation factor III, tissue factor)
- ANKRD11 (ankyrin repeat domain 11)
- RRBP1 (ribosome binding protein 1)
- WSB1 (WD repeat and SOCS box containing 1)
- RERE (arginine-glutamic acid dipeptide repeats)
- HMGA1 (high mobility group AT-hook 1)
- RBMS3 (RNA binding motif single stranded interacting protein 3)
- FKBP10 (FKBP prolyl isomerase 10)
- SEMA5A (semaphorin 5A)
- HMGA2 (high mobility group AT-hook 2)
- UGCG (UDP-glucose ceramide glucosyltransferase)
- PDE8A (phosphodiesterase 8A)
- BBX (BBX high mobility group box domain containing)
- ZFPM2 (zinc finger protein, FOG family member 2)
- RBM39 (RNA binding motif protein 39)
- TNFRSF10B (TNF receptor superfamily member 10b)
- PDE3A (phosphodiesterase 3A)
- SBF2 (SET binding factor 2)
- CAMTA1 (calmodulin binding transcription activator 1)
- TRAM2 (translocation associated membrane protein 2)
- SUPT3H (SPT3 homolog, SAGA and STAGA complex component)
- AFAP1 (actin filament associated protein 1)
- SRGAP1 (SLIT-ROBO Rho GTPase activating protein 1)
- RPL28 (ribosomal protein L28)
- RBPJ (recombination signal binding protein for immunoglobulin kappa J region)
- AFF4 (ALF transcription elongation factor 4)
- KDM4B (lysine demethylase 4B)
- RHEB (Ras homolog, mTORC1 binding)
- NPEPPS (aminopeptidase puromycin sensitive)
- EHD2 (EH domain containing 2)
- KIF13A (kinesin family member 13A)
- GNAS (GNAS complex locus)
- UBA6 (ubiquitin like modifier activating enzyme 6)
- ABCA1 (ATP binding cassette subfamily A member 1)
- FBXO32 (F-box protein 32)
- AZIN1 (antizyme inhibitor 1)
- SETD5 (SET domain containing 5)
- RAB6A (RAB6A, member RAS oncogene family)
- SGIP1 (SH3GL interacting endocytic adaptor 1)
- SERPINE2 (serpin family E member 2)
- SLC24A3 (solute carrier family 24 member 3)

Gene set: Pralsetinib_HS-578T
Pralsetinib perturbation in HS-578T cell line (Tahoe Therapeutics)
